Gene list: MGS1317 Murine left ventricle E9p5 v E8p5 GSE51483
Species: Mus musculus
Database: Enrichr library SysMyo Muscle Gene Sets
Study: GSE51483
Set type: genes differentially expressed in disease samples or models against controls
Resource: http://sys-myo.rhcloud.com/

Up-regulated or higher (178):
1110032F04Rik, Abat, Abcc9, Acaa2, Acadl, Acads, Acadvl, Acap1, Acat1, Ackr3, Acsl5, Actr3b, Adgrg6, Adprhl1, Aldh1a1, Aldh1b1, Ankrd29, Apold1, Atp1a2, Atp1b1, B2m, Bace2, Blvra, Blvrb, Cabcoco1,
Capn3, Casp8, Cav3, Cavin2, Ccl2, Ccng1, Cd1d1, Cd200, Cenpv, Cerk, Chchd10, Cited1, Clec1b, Cmtm7, Col3a1, Coq3, Cox6a2, Cox6b2, Cox8a, Crtap, Cthrc1, Dclk3, Dkk3, Doc2g, Dsc2,
Eci1, Eda2r, Ednrb, Efnb3, Emcn, Emp3, Enkur, Enpp4, Erg28, Etfa, Fech, Fgl2, Fh1, Fitm1, Fkbp7, Fuom, Fxyd1, Gap43, Gm6419, Gnai1, Gpr22, Gypc, Hba-x, Hemgn, Hibadh,
Hspb3, Hspb8, Htra2, Icam2, Icam4, Idh3a, Ifit1bl1, Itga1, Kat2b, Kcne1, Klhl41, Ldhb, Lrig1, Lyz2, Manba, Mdfic, Mgst3, Mlf1, Mrap, Mrps22, Msrb2, Myl2, Myoz2, Ndrg4, Ndufs7,
Ndufs8, Nefl, Nfib, Nnt, Nudt19, Nudt4, Olfml2b, Osbpl1a, Otud1, Oxct1, Oxnad1, Pcca, Pcolce, Pdk4, Pf4, Phlda3, Pla2g7, Plaat1, Plaat3, Pln, Pon3, Ppbp, Ppm1k, Ppp1r36, Pter,
Ptgr3, Pxylp1, Pycard, Rab20, Rbl2, Rdh14, Retreg1, Rhag, Rhoc, Rtn4rl1, Rxfp1, S1pr1, Scarb2, Shb, Sirt3, Slc25a12, Slitrk5, Smpx, Snta1, Snx25, Snx7, Sspn, Stk26, Sulf2, Taf9b,
Tagln3, Tapt1, Tbx18, Tfpi, Tgm2, Thbs1, Timp1, Tinagl1, Tle5, Tm6sf1, Tmem129, Tmem176b, Tmem71, Tnni3, Tnni3k, Trib2, Trmt2b, Trpc3, Tsc22d3, Tspo, Upk1b, Upk3b, Uqcrfs1, Vegfb, Vnn1,
Wt1, Zfp827, Zmat1
